Silenced gene: ZNF350
Species: Homo sapiens
Database: CM4AI KOLF21J CRISPRi Gene Perturbation Atlas, Harmonizome

Up-regulated genes (239):
LILRB5, CFAP47, SUN3, ZNF467, MRPL17, MYOT, ZNF593OS, SRL, PPBP, TCEA1, HSD17B4, TG, TRPV5, CDH26, CNTFR, KLRF1, LAMP5, CD69, LOC102724877, DBH, RXRG, DMBX1, BNIP5, LIX1, PIWIL1,
CTXN2, RSPO1, NDST4, DUSP28, FETUB, MT1M, ETV2, GPR179, GDF7, VANGL1, HAO2, CCDC149, SERPINA11, CD34, TTC13, CLEC4C, DGKK, PANK3, URGCP, TBC1D26, CRYZL1, SLC23A1, FITM1, ACAA2, ERCC2,
GATAD2A, OR2H2, LRIG2, TMPRSS11D, MSX2, PADI1, COPZ2, FGF7, NKPD1, VWC2L, CHRD, PRSS41, ERMP1, NNMT, ROM1, LYPD1, RER1, LAX1, TMEM156, SERPINI2, SSH2, NUTM2F, KCNE2, SEC61B, FHIP1B,
GLTP, TMPRSS4, TMPRSS5, VWA3B, MYO1G, CLDN22, HSPB9, C5AR2, SOAT2, CBLN2, ERVV-2, SNTN, HBA1, GNG8, ALX4, TRRAP, OR8A1, PDILT, GATA2, LIPH, ATP1A3, KCNF1, TEX35, CYP4B1, GBP6,
CROCC2, VWA3A, GZMM, PPEF2, THSD1, KPNA4, PRODH2, MOB1A, SLK, POLA1, FOXP2, ZGLP1, IFITM10, TBC1D10C, UNC13C, IRX3, NHLRC4, NR0B1, UBE2U, ZMAT4, MOBP, STRA8, MOB1B, TIMM17A, TBX1,
OC90, TRPV6, PXT1, ACSL5, JPH2, FAM219B, GFI1, AADACL3, PCDHA7, SULT2A1, DDN, SFTPD, CYBA, SCN10A, GRP, CYLC2, LMNTD2, ACTR3C, HSD17B13, FYCO1, ADAP1, OR9Q1, NBPF15, RNASE6, RPL23A,
FRMPD2, DRD3, CRYGA, PLXNB2, TMC3, CFAP97D2, OR5V1, ASTN2, SERTM2, PRPF38A, TTC16, TTC22, SAR1B, ACOT1, SNAI2, EDDM3A, KCNJ8, EPSTI1, EVI2B, GRIN2C, SERPINB3, GABRA4, CPA3, PHACTR2, MIA,
COX4I2, HSPB6, HAL, PCDHGB5, CAPN14, DIPK1C, MTMR6, DGKZ, UBE2H, SPRR2G, ALOX5AP, RHOT2, SAMD5, ALDH8A1, FGD2, DHRS9, SVOP, CHRNB2, CLDN34, PLPP4, GARIN5B, SLFN11, ZC3H11B, MYO7B, GPHN,
GNA12, PROX2, NDUFB7, LORICRIN, PDE1B, TEKT5, TMEM238L, PIH1D2, GPR62, ZNF703, CFAP276, ZNF778, ROPN1B, CHRFAM7A, ALDOB, OR2AG1, ISLR, BIRC7, LUC7L, CYP2E1, RAET1G, RTL9, PID1, GPR150, NLRP3,
ANKRD34A, CDKL5, NOG, CCNB3, AGO4, PPP1R7, AZU1, ARHGEF4, TSGA10, HTR4, SLC6A20, TMEM154, DPEP2, FAM228A
